# Ciclopirox_HS-578T

Organism: Homo sapiens
Source: Harmonizome dataset Tahoe Therapeutics Tahoe 100M Perturbation Atlas
Set type: drug perturbation
Association: gene-drug perturbation associations by differential expression of gene following drug perturbation
Measurement: gene expression by RNA-seq

Ciclopirox perturbation in HS-578T cell line (Tahoe Therapeutics)

Increased expression (100):
IGFBP3 COL6A3 CDH13 PLOD2 ASPH EXT1 NKAIN3 FNDC3B CD44 NAV1 PSD3 DCBLD2 GLIS3 CALD1 MBNL1 LTBP1 GBE1 TGFBI ITGA2 NDRG1 LPP MICAL2 SLC4A7 LAMC1 DST
PDLIM5 LOX CXCL8 SERPINE1 NALF1 VCL SDC2 SPOCK1 IL6ST MAP1B DPYD JARID2 DOCK5 MSN CNTN5 ADAM12 SLC38A2 IMMP2L EGFR COL5A1 ST3GAL1 HDAC9 COL6A1 SEMA5A HIPK2
PICALM ATXN1 CPQ WWTR1 MAGI2 FOXP1 ADAMTS6 RBMS3 ERRFI1 MYO10 KPNA4 ITPR2 TRPS1 PTPRG ZFPM2 IFI6 PDE4D HMGA2 PDE3A ATP2B4 UBE2E2 PPP3CA OSMR LRRFIP1 ANKRD28
TEAD1 CD59 HLA-A MAP4K4 PALM2AKAP2 VEGFA AGAP1 PPFIBP1 OXR1 VPS13B ZSWIM6 TFPI NRP1 HLA-B PDIA5 UBR5 ZEB1 SON MED13L ITPR1 PTPN12 HIVEP2 PRKN NAV2 SLC25A51

Decreased expression (100):
- HSPA5 (heat shock protein family A (Hsp70) member 5)
- VIM (vimentin)
- FN1 (fibronectin 1)
- PTMA (prothymosin alpha)
- TMSB10 (thymosin beta 10)
- IER3 (immediate early response 3)
- FTL (ferritin light chain)
- NAMPT (nicotinamide phosphoribosyltransferase)
- MT2A (metallothionein 2A)
- RPS8 (ribosomal protein S8)
- TPM4 (tropomyosin 4)
- YWHAZ (tyrosine 3-monooxygenase/tryptophan 5-monooxygenase activation protein zeta)
- RPL35A (ribosomal protein L35a)
- ICAM1 (intercellular adhesion molecule 1)
- BHLHE40 (basic helix-loop-helix family member e40)
- RPS6 (ribosomal protein S6)
- ERO1A (endoplasmic reticulum oxidoreductase 1 alpha)
- RLF (RLF zinc finger)
- TM4SF1 (transmembrane 4 L six family member 1)
- EIF1 (eukaryotic translation initiation factor 1)
- GOLGA4 (golgin A4)
- TRIO (trio Rho guanine nucleotide exchange factor)
- PABPC1 (poly(A) binding protein cytoplasmic 1)
- P4HA2 (prolyl 4-hydroxylase subunit alpha 2)
- YBX1 (Y-box binding protein 1)
- WSB1 (WD repeat and SOCS box containing 1)
- ZNF292 (zinc finger protein 292)
- COL3A1 (collagen type III alpha 1 chain)
- FTH1 (ferritin heavy chain 1)
- HSP90B1 (heat shock protein 90 beta family member 1)
- NPM1 (nucleophosmin 1)
- TFRC (transferrin receptor)
- EEF2 (eukaryotic translation elongation factor 2)
- GAPDH (glyceraldehyde-3-phosphate dehydrogenase)
- LGALS1 (galectin 1)
- GNAS (GNAS complex locus)
- RPS19 (ribosomal protein S19)
- SPAG9 (sperm associated antigen 9)
- ANXA2 (annexin A2)
- MT1X (metallothionein 1X)
- RPL8 (ribosomal protein L8)
- MYO9B (myosin IXB)
- SERPINE2 (serpin family E member 2)
- RPL34 (ribosomal protein L34)
- PJA2 (praja ring finger ubiquitin ligase 2)
- SQLE (squalene epoxidase)
- RPLP1 (ribosomal protein lateral stalk subunit P1)
- TFG (trafficking from ER to golgi regulator)
- RPS3 (ribosomal protein S3)
- RRBP1 (ribosome binding protein 1)
- USP3 (ubiquitin specific peptidase 3)
- POSTN (periostin)
- LMAN1 (lectin, mannose binding 1)
- TMSB4X (thymosin beta 4 X-linked)
- RPL32 (ribosomal protein L32)
- GNAI3 (G protein subunit alpha i3)
- CAVIN1 (caveolae associated protein 1)
- RPL23 (ribosomal protein L23)
- LOC112694756 (uncharaterized LOC112694756)
- RPL19 (ribosomal protein L19)
- ATP13A3 (ATPase 13A3)
- MATR3 (matrin 3)
- HSP90AB1 (heat shock protein 90 alpha family class B member 1)
- FMNL2 (formin like 2)
- RPL26 (ribosomal protein L26)
- RPL13A (ribosomal protein L13a)
- SLC25A37 (solute carrier family 25 member 37)
- RPL36 (ribosomal protein L36)
- RPL28 (ribosomal protein L28)
- RAB1A (RAB1A, member RAS oncogene family)
- WDR45B (WD repeat domain 45B)
- RNF24 (ring finger protein 24)
- SRGN (serglycin)
- RPS24 (ribosomal protein S24)
- RPL12 (ribosomal protein L12)
- HLA-E (major histocompatibility complex, class I, E)
- RPLP2 (ribosomal protein lateral stalk subunit P2)
- VDAC1 (voltage dependent anion channel 1)
- RPL5 (ribosomal protein L5)
- DDIT4 (DNA damage inducible transcript 4)
- TKT (transketolase)
- SLC5A3 (solute carrier family 5 member 3)
- MARCHF6 (membrane associated ring-CH-type finger 6)
- SKIC3 (SKI3 subunit of superkiller complex)
- HDLBP (high density lipoprotein binding protein)
- MAP4 (microtubule associated protein 4)
- CANX (calnexin)
- NFIX (nuclear factor I X)
- PRRC1 (proline rich coiled-coil 1)
- CAMTA1 (calmodulin binding transcription activator 1)
- RBM39 (RNA binding motif protein 39)
- DLG1 (discs large MAGUK scaffold protein 1)
- ADM (adrenomedullin)
- RPS16 (ribosomal protein S16)
- SF3B2 (splicing factor 3b subunit 2)
- ARL6IP1 (ARL6 interacting reticulophagy regulator 1)
- RAD21 (RAD21 cohesin complex component)
- QKI (QKI, KH domain containing RNA binding)
- CFDP1 (chromatin remodeling protein CFDP1)
- SDC4 (syndecan 4)
